Organism: Homo sapiens
Source: Harmonizome dataset LINCS L1000 CMAP Signatures of Differentially Expressed Genes for Small Molecules
Set type: small molecule perturbation
Association: gene-small molecule associations by differential expression of gene following small molecule perturbation
Measurement: gene expression by L1000 assay

Increased expression (40):
- BNIP3L (BCL2 interacting protein 3 like)
- 1060P11.3
- PROM1 (prominin 1)
- ABHD4 (abhydrolase domain containing 4, N-acyl phospholipase B)
- CEACAM6 (CEA cell adhesion molecule 6)
- HSPA13 (heat shock protein family A (Hsp70) member 13)
- TIMP3 (TIMP metallopeptidase inhibitor 3)
- BNIP3 (BCL2 interacting protein 3)
- HMOX1 (heme oxygenase 1)
- COL15A1 (collagen type XV alpha 1 chain)
- DNAJB9 (DnaJ heat shock protein family (Hsp40) member B9)
- HMGCS1 (3-hydroxy-3-methylglutaryl-CoA synthase 1)
- AQP1 (aquaporin 1 (Colton blood group))
- INPP4B (inositol polyphosphate-4-phosphatase type II B)
- CEACAM1 (CEA cell adhesion molecule 1)
- HSPA1A (heat shock protein family A (Hsp70) member 1A)
- PRG2 (proteoglycan 2, pro eosinophil major basic protein)
- CRISP3 (cysteine rich secretory protein 3)
- KCNJ15 (potassium inwardly rectifying channel subfamily J member 15)
- DDIT3 (DNA damage inducible transcript 3)
- TNFSF10 (TNF superfamily member 10)
- CCNG2 (cyclin G2)
- HERPUD1 (homocysteine inducible ER protein with ubiquitin like domain 1)
- SNHG32 (small nucleolar RNA host gene 32)
- LIMCH1 (LIM and calponin homology domains 1)
- TXNIP (thioredoxin interacting protein)
- HILPDA (hypoxia inducible lipid droplet associated)
- TRPM4 (transient receptor potential cation channel subfamily M member 4)
- CD24 (CD24 molecule)
- DKK1 (dickkopf Wnt signaling pathway inhibitor 1)
- AKR1C2 (aldo-keto reductase family 1 member C2)
- AQP3 (aquaporin 3 (Gill blood group))
- NUCB2 (nucleobindin 2)
- TCN1 (transcobalamin 1)
- CFLAR (CASP8 and FADD like apoptosis regulator)
- KDM3A (lysine demethylase 3A)
- HBB (hemoglobin subunit beta)
- F5 (coagulation factor V)
- HSP90B1 (heat shock protein 90 beta family member 1)
- DDIT4 (DNA damage inducible transcript 4)

Decreased expression (16):
LAMP5, S100A6, GASK1B, SMCO4, FSD1, TRIB2, CHI3L1, TSPAN4, SRSF6, CDC20, CD36, SOX4, EGR3, TCF4, RGS5, DPYSL3

Gene set: BRD-K14441456_-666_HEPG2_6.0_h_10.0_um
